Set: aminophenazone-6818
Species: Homo sapiens
Database: Harmonizome dataset CMAP Signatures of Differentially Expressed Genes for Small Molecules
Set type: small molecule perturbation
Association: gene-small molecule associations by differential expression of gene following small molecule perturbation
Measurement: gene expression by microarray

Increased expression (98):
ANGPT1 FCN1 DCT GRIN1 CDH6 PILRA KLK1 PER2 SLC15A1 ATOSB SNCA PXDC1 HSPA1L MYCNOS AKR1B1 CLSTN3 APOE SRPX IBSP ZNF862 HTR1F AKT3 MYBPC3 CRTC1 ELK3
APOBEC3C GABRR2 SH3BP2 TMPRSS4 SERPINB8 KCNJ5 MMP14 SYDE1 CNTFR HFE OAS1 RUSC2 CD52 FGF2 ALOX5AP FGF18 SORBS2 CACNA1A ELMO1 RIPOR2 VIPR1 STAT2 FXYD2 MPL SPRY1
TFAP4 CAPN9 PCSK6 DDX3X POFUT1 HLF RYR2 ITPKB WDTC1 PRY RARA RYR1 DCBLD2 SWAP70 MBNL2 VRTN VILL ELAVL2 NRG2 BCL2L10 ATF7IP TIMP3 ETNK2 DLX2 HGF
CXCR4 MS4A1 CBFA2T2 SULT1E1 HSD17B11 H1-4 COL6A3 NEUROD1 TONSL KCNK12 TCL6 COL1A1 IFT27 PPFIBP2 ANXA2P1 SIK3 ATN1 GJA4 NCKIPSD PDC SIGLEC6 CFHR4 ABCB6

Decreased expression (97):
SPINK4, SCGB2A2, KLHL25, CCNO, THNSL2, MAN1A1, STRN, SOWAHC, PIP5K1C, CRIP1, EPB41L5, RGS19, SOX12, AHR, KRT15, WDR25, TUBGCP5, DUSP2, SYBU, CIRSR, TBC1D4, RASAL1, LRP3, A1CF, GNB1L,
LMBR1L, TMEM121, MGC12488, TMSB15A, SLC29A3, LSM14B, LINC00115, B3GALT4, FOXI1, VGF, STARD5, TRABD, SNX10, CCDC186, DSPP, ACADSB, LGALS4, PLCB3, BBS10, PRRG4, TRAPPC13, CPPED1, KLC2, NBEAL2, KCNMB4,
BCL11B, POM121, CCDC88C, WFDC2, MITF, VWA1, GATA6, F2R, NEK11, FAAH, TPTE, ZNF770, RHOBTB2, CHML, CHST11, CENPO, MAP9, NFE2L3, TAF4B, GIT1, SLC35C1, TTC33, ARHGDIG, HS1BP3, KDM7A,
PTBP2, CAPG, GNG4, GUSBP3, FRK, PRELID3A, NHLRC2, PLEKHM2, TMUB2, TUBA3D, ZNF286A, KIAA0894, TEP1, CNNM4, ZNF747, FSTL3, NPIPB15, VEZT, EMSY, PHC1, BCL9, PACS1
